# LJP007 HT29 24H-AT7867-10

Organism: Homo sapiens
Source: Enrichr library LINCS L1000 Chem Pert
Set type: genes differentially expressed after treatment with a drug or compound
Resource: https://clue.io/

Up-regulated or higher (129):
- ABCC5 (ATP binding cassette subfamily C member 5)
- ACBD3 (acyl-CoA binding domain containing 3)
- AGR2 (anterior gradient 2, protein disulphide isomerase family member)
- AHR (aryl hydrocarbon receptor)
- ALDH1A1 (aldehyde dehydrogenase 1 family member A1)
- ALDOC (aldolase, fructose-bisphosphate C)
- AOC1 (amine oxidase copper containing 1)
- ARL6IP5 (ARF like GTPase 6 interacting protein 5)
- ARMCX1 (armadillo repeat containing X-linked 1)
- ATP8A1 (ATPase phospholipid transporting 8A1)
- BAMBI (BMP and activin membrane bound inhibitor)
- BASP1 (brain abundant membrane attached signal protein 1)
- BCL6 (BCL6 transcription repressor)
- BEX1 (brain expressed X-linked 1)
- BZW2 (basic leucine zipper and W2 domains 2)
- C2CD5 (C2 calcium dependent domain containing 5)
- CAPG (capping actin protein, gelsolin like)
- CCDC92 (coiled-coil domain containing 92)
- CCNG2 (cyclin G2)
- CD55 (CD55 molecule (Cromer blood group))
- CEACAM6 (CEA cell adhesion molecule 6)
- CHN2 (chimerin 2)
- CITED2 (Cbp/p300 interacting transactivator with ED-rich tail 2)
- CLIC4 (CLIC family member 4)
- CLPX (caseinolytic mitochondrial matrix peptidase chaperone subunit X)
- COLEC12 (collectin subfamily member 12)
- CPA3 (carboxypeptidase A3)
- CREB3L1 (cAMP responsive element binding protein 3 like 1)
- CYBA (cytochrome b-245 alpha chain)
- DAB2 (DAB adaptor protein 2)
- DDX3Y (DEAD-box helicase 3 Y-linked)
- DLK1 (delta like non-canonical Notch ligand 1)
- DMXL2 (Dmx like 2)
- DNAJC12 (DnaJ heat shock protein family (Hsp40) member C12)
- DPP4 (dipeptidyl peptidase 4)
- EDN1 (endothelin 1)
- EFNA1 (ephrin A1)
- EIF1AY (eukaryotic translation initiation factor 1A Y-linked)
- ERBB3 (erb-b2 receptor tyrosine kinase 3)
- FBN2 (fibrillin 2)
- FCGBP (Fc gamma binding protein)
- FGG (fibrinogen gamma chain)
- FOXO4 (forkhead box O4)
- FXYD2 (FXYD domain containing ion transport regulator 2)
- GLRX (glutaredoxin)
- GOLGA8A (golgin A8 family member A)
- GRN (granulin precursor)
- GSN (gelsolin)
- H2AC25 (H2A clustered histone 25)
- HERPUD1 (homocysteine inducible ER protein with ubiquitin like domain 1)
- HLA-E (major histocompatibility complex, class I, E)
- HLA-F (major histocompatibility complex, class I, F)
- IDS (iduronate 2-sulfatase)
- IFITM2 (interferon induced transmembrane protein 2)
- IGBP1 (immunoglobulin binding protein 1)
- IGHM (immunoglobulin heavy constant mu)
- IGLV2-23 (immunoglobulin lambda variable 2-23)
- INSIG1 (insulin induced gene 1)
- IRS1 (insulin receptor substrate 1)
- IRS2 (insulin receptor substrate 2)
- ITM2A (integral membrane protein 2A)
- KBTBD11 (kelch repeat and BTB domain containing 11)
- KDELR3 (KDEL endoplasmic reticulum protein retention receptor 3)
- LOC220594
- LYZ (lysozyme)
- MAGED1 (MAGE family member D1)
- MAGED2 (MAGE family member D2)
- MAP1LC3B (microtubule associated protein 1 light chain 3 beta)
- MAPKAPK3 (MAPK activated protein kinase 3)
- MET (MET proto-oncogene, receptor tyrosine kinase)
- MFAP5 (microfibril associated protein 5)
- MINDY1 (MINDY lysine 48 deubiquitinase 1)
- MUC5B (mucin 5B, oligomeric mucus/gel-forming)
- MVP (major vault protein)
- MYO5C (myosin VC)
- NEDD4L (NEDD4 like E3 ubiquitin protein ligase)
- NEU1 (neuraminidase 1)
- NPC2 (NPC intracellular cholesterol transporter 2)
- NR3C2 (nuclear receptor subfamily 3 group C member 2)
- NRIP1 (nuclear receptor interacting protein 1)
- NUPR1 (nuclear protein 1, transcriptional regulator)
- PAPSS2 (3'-phosphoadenosine 5'-phosphosulfate synthase 2)
- PCP4 (Purkinje cell protein 4)
- PDGFC (platelet derived growth factor C)
- PDK4 (pyruvate dehydrogenase kinase 4)
- PDZK1IP1 (PDZK1 interacting protein 1)
- PEG3 (paternally expressed 3)
- PHYH (phytanoyl-CoA 2-hydroxylase)
- PROM1 (prominin 1)
- PTPRE (protein tyrosine phosphatase receptor type E)
- QPCT (glutaminyl-peptide cyclotransferase)
- QPRT (quinolinate phosphoribosyltransferase)
- RAB40B (RAB40B, member RAS oncogene family)
- RABAC1 (Rab acceptor 1)
- RAP1GAP (RAP1 GTPase activating protein)
- REG1A (regenerating family member 1 alpha)
- RGCC (regulator of cell cycle)
- RPS4Y1 (ribosomal protein S4 Y-linked 1)
- RTN3 (reticulon 3)
- S100A14 (S100 calcium binding protein A14)
- SCD (stearoyl-CoA desaturase)
- SCNN1A (sodium channel epithelial 1 subunit alpha)
- SECISBP2L (SECIS binding protein 2 like)
- SERPINA1 (serpin family A member 1)
- SERPINB1 (serpin family B member 1)
- SFTPB (surfactant protein B)
- SLC16A7 (solute carrier family 16 member 7)
- SLC44A4 (solute carrier family 44 member 4)
- SMPDL3A (sphingomyelin phosphodiesterase acid like 3A)
- SNCA (synuclein alpha)
- SOX4 (SRY-box transcription factor 4)
- SPINK1 (serine peptidase inhibitor Kazal type 1)
- SQSTM1 (sequestosome 1)
- SSR4 (signal sequence receptor subunit 4)
- SULT1A1 (sulfotransferase family 1A member 1)
- SULT1C2 (sulfotransferase family 1C member 2)
- TCN1 (transcobalamin 1)
- TCTA (T cell leukemia translocation altered)
- TFF1 (trefoil factor 1)
- TMSB15A (thymosin beta 15A)
- TOX3 (TOX high mobility group box family member 3)
- TRAPPC6A (trafficking protein particle complex subunit 6A)
- TSPO (translocator protein)
- TUBA1A (tubulin alpha 1a)
- WDR7 (WD repeat domain 7)
- WDTC1 (WD and tetratricopeptide repeats 1)
- WIPI1 (WD repeat domain, phosphoinositide interacting 1)
- WNK1 (WNK lysine deficient protein kinase 1)
- XBP1 (X-box binding protein 1)

Down-regulated or lower (88):
- ADH1B (alcohol dehydrogenase 1B (class I), beta polypeptide)
- ADM (adrenomedullin)
- ALDH1A3 (aldehyde dehydrogenase 1 family member A3)
- ARPC5L (actin related protein 2/3 complex subunit 5 like)
- ATF3 (activating transcription factor 3)
- AUTS2 (activator of transcription and developmental regulator AUTS2)
- BCHE (butyrylcholinesterase)
- BIRC5 (baculoviral IAP repeat containing 5)
- BUB1 (BUB1 mitotic checkpoint serine/threonine kinase)
- C7 (complement C7)
- CA2 (carbonic anhydrase 2)
- CAV1 (caveolin 1)
- CBFB (core-binding factor subunit beta)
- CCNA2 (cyclin A2)
- CDC42 (cell division cycle 42)
- CDK1 (cyclin dependent kinase 1)
- CHEK1 (checkpoint kinase 1)
- CKS1B (CDC28 protein kinase regulatory subunit 1B)
- COL3A1 (collagen type III alpha 1 chain)
- CSRP2 (cysteine and glycine rich protein 2)
- CXCL11 (C-X-C motif chemokine ligand 11)
- DLGAP5 (DLG associated protein 5)
- DNAJA3 (DnaJ heat shock protein family (Hsp40) member A3)
- DYNLT1 (dynein light chain Tctex-type 1)
- EFEMP1 (EGF-like fibulin extracellular matrix protein 1)
- EIF5A (eukaryotic translation initiation factor 5A)
- ELAVL1 (ELAV like RNA binding protein 1)
- EPAS1 (endothelial PAS domain protein 1)
- FABP4 (fatty acid binding protein 4)
- FANCG (FA complementation group G)
- FEN1 (flap structure-specific endonuclease 1)
- FOSL1 (FOS like 1, AP-1 transcription factor subunit)
- FRZB (frizzled related protein)
- G0S2 (G0/G1 switch 2)
- GAL (galanin and GMAP prepropeptide)
- GINS1 (GINS complex subunit 1)
- GLDC (glycine decarboxylase)
- GPR37 (G protein-coupled receptor 37)
- GRWD1 (glutamate rich WD repeat containing 1)
- HBB (hemoglobin subunit beta)
- HOXB7 (homeobox B7)
- HSP90AA1 (heat shock protein 90 alpha family class A member 1)
- HSPD1 (heat shock protein family D (Hsp60) member 1)
- ID1 (inhibitor of DNA binding 1)
- IGF2BP3 (insulin like growth factor 2 mRNA binding protein 3)
- ITGA6 (integrin subunit alpha 6)
- JPT2 (Jupiter microtubule associated homolog 2)
- KNG1 (kininogen 1)
- LAP3 (leucine aminopeptidase 3)
- LDHB (lactate dehydrogenase B)
- LPAR1 (lysophosphatidic acid receptor 1)
- LYPD1 (LY6/PLAUR domain containing 1)
- MALL (mal, T cell differentiation protein like)
- MCM10 (minichromosome maintenance 10 replication initiation factor)
- MELK (maternal embryonic leucine zipper kinase)
- MYCBP (MYC binding protein)
- NCAPG (non-SMC condensin I complex subunit G)
- NES (nestin)
- NIBAN1 (niban apoptosis regulator 1)
- PBK (PDZ binding kinase)
- PCK1 (phosphoenolpyruvate carboxykinase 1)
- PDHX (pyruvate dehydrogenase complex component X)
- PLAU (plasminogen activator, urokinase)
- PNO1 (partner of NOB1 homolog)
- PPIF (peptidylprolyl isomerase F)
- PRKAR2B (protein kinase cAMP-dependent type II regulatory subunit beta)
- RBP1 (retinol binding protein 1)
- RDX (radixin)
- RFC3 (replication factor C subunit 3)
- RGS5 (regulator of G protein signaling 5)
- RRM1 (ribonucleotide reductase catalytic subunit M1)
- SCG2 (secretogranin II)
- SET (SET nuclear proto-oncogene)
- SMC2 (structural maintenance of chromosomes 2)
- SORD (sorbitol dehydrogenase)
- SPARCL1 (SPARC like 1)
- STEAP1 (STEAP family member 1)
- STIP1 (stress induced phosphoprotein 1)
- TDO2 (tryptophan 2,3-dioxygenase)
- TFAP2B (transcription factor AP-2 beta)
- TFRC (transferrin receptor)
- TUSC3 (tumor suppressor candidate 3)
- TWF1 (twinfilin actin binding protein 1)
- UBA6 (ubiquitin like modifier activating enzyme 6)
- UPK1B (uroplakin 1B)
- VTCN1 (V-set domain containing T cell activation inhibitor 1)
- XIST (X inactive specific transcript)
- YWHAE (tyrosine 3-monooxygenase/tryptophan 5-monooxygenase activation protein epsilon)
